Organism: Homo sapiens
Source: Harmonizome dataset LINCS L1000 CMAP CRISPR Knockout Consensus Signatures
Set type: gene perturbation
Association: gene-gene associations by differential expression of gene A following perturbation of gene B
Measurement: gene expression by L1000 assay

Increased expression (250):
MAP7, NUDT9, LYZ, TLR4, F2RL1, CPE, ACKR3, ELANE, LOXL1, SORL1, PAN2, TFF1, MARCKS, ADD3, CEMIP, PAX6, MUC2, ASRGL1, NFASC, FAIM, CPVL, ZNF721, ESRP1, AGT, JPT2,
RASSF2, CAMK2N1, RAPGEF5, GPM6A, CTSG, IFNGR1, ENPP1, ATP8A1, LEFTY1, METRN, CTBP2, CLU, S100P, GCA, GREM1, VNN1, TFF3, ZBTB18, LGALS4, BCL11A, CDCA4, S100A8, CXCL12, PLOD2, KRT20,
GET1, CALB1, ATP8B1, SPOCK1, REG3A, AKAP8, ACAT2, ISG15, MAP3K5, RAP1GAP2, FAR2, GLUL, SGK1, FABP1, MYB, TARP, MMP3, SPARCL1, FKBP5, CACNA2D2, SPINK2, TGFBR2, PTPRN2, DIAPH2, MPO,
ASCL1, RIDA, FBN1, MAB21L2, ACOT7, FZD5, AMACR, SLC2A10, KHDRBS3, HBB, EXOC5, PCK1, GPA33, COL6A1, EREG, SCD, FHL1, DHFR, EPCAM, HOXC6, DEFA4, PROM1, ACD, RUVBL1, STC1,
BMP4, DAB2, CGA, RNFT1, INSM1, SYT1, DPYSL3, GNA13, PDCD4, ERAP2, S100A9, CA2, AUTS2, TMSB15A, PBX3, ZNF160, PTHLH, CLCA1, COL9A3, CHN2, SLC38A2, GPR37, SLC5A6, TFDP1, QDPR,
C14orf132, COL1A2, NOX1, BSPRY, DNMT3B, BCLAF1, EFHD1, HACD2, THBS2, CRIP1, UGT2B15, IFITM1, NEBL, ADGRA3, PRTN3, CEACAM5, STX7, RUFY3, ZDHHC11, HSBP1, OCRL, PPA1, MERTK, SDCBP, RAD23B,
C1QTNF3, PTPRD, FBXL5, SPARC, CBX1, GCH1, WWTR1, APLP1, TNFAIP3, SLC27A2, WLS, PCSK1, EXPH5, HMGB3, PDZK1, ERLIN2, SLC1A1, ATP2C2, ETNPPL, HYOU1, CYFIP2, HOMER3, ACOX2, GLIPR1, S100A10,
TMEM176A, SULT1B1, HSD17B6, ABCB1, RAB25, TOR1A, CSE1L, BPI, MEN1, HEBP2, SH3YL1, SIRPA, CPNE3, FBXW12, STMN4, PTK2, MYBL2, NUDT21, MAN1A1, SLC12A2, CPD, CEP70, FGF9, USH1C, COBLL1,
KCNJ15, SLC7A6, MYO5C, TMEM176B, PITPNC1, DNTT, CILP, APOA1, BMP7, STMN2, PDP1, CXADR, ERP44, MGAM, ZNF611, SLC16A1, SKAP2, ABHD10, MAP1A, KLF9, TSPAN5, PXDN, LXN, IL13RA2, LRIG1,
ST14, SCARB2, PRR11, DKK1, PCCA, ADGRG6, CBFB, CDS1, U2AF1, FERMT1, CSGALNACT1, GSN, IDE, APOC3, HNRNPH3, HNRNPA3, CFD, CALD1, ZNF165, CDH17, RGS5, DEFA5, GASK1B, HSPA5, BTNL8

Decreased expression (248):
KRT14 WDR7 KRT17 TXLNA CYP4B1 KRT7 CXCL13 JCHAIN TNFSF10 KRT15 POU2AF1 AQP3 ALOX5 SLPI KRT5 CYP1B1 ASNS LAMB3 LBH TACSTD2 VEGFA TM4SF1 S100A2 MMP7 CP
KRT16 CTSH TNS3 FGG SSBP2 TRIB2 RRAGA TIMM17B PEG10 SFN MAGEA3 ITGA3 TGM2 PDLIM4 COCH COPS7A EMP1 PRAME CNN3 CHI3L2 DNAJA3 STAT3 PLD3 JUP TGFB1I1
HSPB1 CHRDL1 INAVA MDK SLIT2 LTF A2M RAP2A NIBAN1 PLK1 CCL20 CCND2 GADD45A TMEM45A PLSCR3 NKX3-1 FGFR1 FOLR1 INHBB SFTPB FXYD3 CCN2 GABRP GCLM CSRP3
DUSP5 H1-2 CX3CR1 TNNC1 KRT10 C1S C3 H2BC12 PTP4A3 NPY1R KRT6A SEC24C H2BC5 ETNK1 LHFPL6 IGFBP1 SERPINB5 AKR1B1 YARS1 LYPD1 MLF2 BCL3 PIM2 EYA2 DNAJB2
STUB1 SMAD7 MUC5B AKR1B10 LUM ZNF512B AMIGO2 C1R MARCKSL1 RORA MZB1 CCN3 TPSAB1 ATP9B STK26 DCTN3 SPRY1 KLHL41 KLK11 VAMP1 NOL6 CAPNS1 SMG7 GPRC5A FLNA
EHBP1L1 UBE2M MYOT PMP22 VAPA DYNLL1 MIA PDGFC CCR2 PIEZO1 FKBP11 MYBPC1 LCP1 BTG2 YBX3 ADH1B TNFRSF1A KRT13 MSMB APOBEC3G TSPAN7 EMP3 MAZ DCLK1 TPI1
TNFRSF17 CRABP2 DSC2 ELOVL5 RIOK3 HCRT SCPEP1 SPTA1 NARS1 TAPBP ABCC3 LPAR6 MEF2C ARMCX3 KRAS AKR1C2 CTBS FRZB NEFH SLC7A11 PLBD1 GRIA2 VCP CHST2 PPP1R15A
NCOR2 ENAH ETV5 ADORA2B SLC7A1 NGFR NID1 TGFBI FXYD5 RPS4Y1 ZCCHC2 HPGD MX2 BBLN B4GALT3 UBR4 ZNF217 ARHGEF3 MAT2A LIMCH1 TMEM255A IFI44L BAG1 YTHDF1 GAREM1
LEF1 TNFAIP2 ZBED2 STK24 PTN BAMBI NEU1 CYP24A1 ITGB4 HPSE SCEL MEST CPM AMDHD2 FOSL2 NXT2 LRRC8B MAGEA12 NUP58 CDH6 PKP1 RGS1 RNF19B TRIM29 SSR4
ENO2 HK2 AGRN LHFPL2 KIF5B GLRX2 CKM WT1 ATF4 GJA1 CCL19 CHPT1 CLIC5 INPP4B CRYAB TRIM16 SMAD2 KCTD5 WDR13 TLN1 COMT PYROXD1 PDXK

Set: C2CD4A
C2 calcium dependent domain containing 4A (NCBI Entrez Gene Database, 145741)
Link: https://ncbi.nlm.nih.gov/gene/145741
